# SARS-dORF6_36Hour_23935999_GSE47962

Organism: Homo sapiens
Source: Harmonizome dataset GEO Signatures of Differentially Expressed Genes for Viral Infections
Set type: virus perturbation
Association: gene-virus associations by differential expression of gene following viral infection
Measurement: gene expression by microarray

Increased expression (300):
FAM111A, CCT6A2P, ARFGAP2, TEPSIN, NUMA1, MLST8, LAMP1, ZNF234, COX19, ELMOD3, FHOD1, IER2, SRRM2, SLC67A1, LOC100287590, TMEM125, PHKG2, TNFRSF1A, COG8, ZNF692, KDM2B, MATCAP1, FAM156A, FBXW5, KIFC2,
RAB43, FASTK, E2F4, SLC5A6, DHX38, COASY, SNORA70, TMEM150A, METRN, GGA3, TRMT2A, RNF19A, ARIH2, EIF4H, STK25, GPATCH3, MAN2C1, MST1P2, ITIH4, COL7A1, CATSPER2, MAMDC4, ALAS1, SLC66A2, PPIA,
TNFRSF25, VAMP8, TCF25, PTGES2, SETD6, ZNF384, RAI1, DAP, SNX17, ZNF324, LOC100272216, CLK2, DCLRE1B, USP35, LAT, DECR2, MAP3K11, R3HCC1, HES1, KLRC1, MVP, ECHDC2, PSMD3, GFUS, GEMIN4,
REX1BD, SRP68, UPF3A, TARBP2, THAP7, SELENOO, ABCF1, TRMT44, CDC25B, CNTNAP3B, ZNF513, IDH3G, GPR108, HS3ST1, CCNL2, LTBR, SNRNP200, EXOC3, SIRT7, SMPD4, SPTBN5, CDC42EP5, ZNF550, URGCP, SLC34A2,
TBC1D22A, STK38, BCS1L, INO80E, HES7, DVL1, FPGS, RGS16, PPAN, ZNF761, ZNF628, ALKBH6, AHSA2P, AP1B1, WASHC1, MMP15, MAN2B1, RNF217, FBXO42, ATPAF2, CHMP6, IKBKB, USP54, ACAD9, STK16,
DDX60L, STAT6, ZNF783, ABCF3, ELMO3, SPRED2, AMH, IKBKG, AP3D1, FANCG, SNHG12, UIMC1, SZT2, ULK3, PTDSS2, TBC1D3F, ECHS1, HDHD3, BICDL2, ANO9, CLCN6, NRDC, EIF5, GOLGA8A, PAN2,
SLC2A11, GSTP1, POLR3C, VHLL, PIP4P1, HMBOX1, GOLGA8T, CTU2, RBM19, PMPCA, NAT10, TBC1D10A, PDXDC2P-NPIPB14P, ZFYVE19, TLE5, ARHGAP27, TMED1, EML2, PRSS16, WDR45, SLC2A4RG, FKBP2, GPR62, COG4, UBN1,
SLC38A12, HID1, CEP72, WDR37, ADAM11, GOLGA8F, PRR5, ZNF747, PUS1, ATP8B1, MRPL10, LUC7L, TMEM198B, EWSR1, CTC1, USP20, CDK5RAP3, IMP4, METTL3, TNFRSF11A, IZUMO4, CYBC1, ABCA7, MST1, DOK3,
WASH2P, LOC155060, APEH, PI4KA, TMC6, LRRC47, OGFOD3, VEGFA, ARF1, AFG3L1P, SURF4, DHX58, ELP3, FOXK2, DAGLB, TXNDC11, SLC25A39, PRPF31, GTPBP1, MACROH2A1, SLC25A28, UBXN6, ACADS, LOC148413, DUS1L,
RUSF1, ATG4B, FKBP15, RASSF7, FAH, WDR18, UBE2Z, PILRB, TFEB, EXD3, AKAP8, CXXC1, GRN, SFSWAP, VPS13C, NMT1, SLC35H1, LMAN2, SETDB1, MIS12, TUG1, NRDE2, UBAP1L, RETSAT, DDX39A,
SIRT6, ANAPC4, UCK1, FOS, TMEM198, MKRN2, PPP6R2, PHKA2, RTEL1, VMP1, STX16, ZNF503, FAM193B, TRAF4, RHOT2, ENTR1, MMP21, CAMSAP3, FAM168B, POLD1, ARL6IP4, PRKRIP1, STC1, WDR81, SAMM50,
SEC24C, LGMN, CLN3, RGP1, GCN1, ARL16, DDX51, RXRB, CFLAR, PPP1R12C, XKR8, NOC2L, ASPSCR1, TOR4A, PMS2P2, POLD2, CEBPD, DCAF1, GUSBP15, DGCR8, MFSD12, TBL2, WDR4, VPS35L, ZNF121

Decreased expression (300):
PIBF1, VDAC3, ATP6V1E2, NTPCR, FABP6, HERC1, RNF2, EPC2, PFDN5, RPS6KA1, LOC100289361, ITGAE, MRPL53, CREBL2, SLC41A3, MRPL33, MRPL20, TSTD1, KAT14, MOB1B, COMMD8, HEBP1, OMA1, SLC43A3, JRKL,
ARL6IP5, CAPRIN1, PTGES3, TNFAIP8, BTN2A2, NUDT9, TOB2, ZNF436-AS1, NDFIP2, HIGD1A, EGFR, SYAP1, RGPD5, DEUP1, ERH, HSF2, SAYSD1, TNRC6B, AKR7A3, B3GLCT, PSTPIP1, DAZAP2, APOO, SUGT1, UEVLD,
MEX3D, COMMD7, SH3RF1, SPART, AKR7A2, C17orf75, PHACTR2, WWOX, LOC100133050, PARD6B, COX11, BTBD1, TENT4B, MUC15, PSD3, HSPA8, TTC33, UBL3, ARMC10, ZNF107, CREB3L2, ATP5F1E, SYNE2, EIF2AK2, HSPA4,
LOC644656, MUL1, TMEM14B, ZNF569, GPBP1, ACYP2, DDHD2, TRIP12, OSR2, LCA5, CRADD, ARHGAP21, TMEM108, NDUFB1, PEX2, TGOLN2, TRPC1, CHORDC1, AIMP2, SKP1, KHDRBS1, NSUN3, ITGB3BP, CCNJ, URB1-DT,
MTA3, THAP8, CLN5, TMEM53, CDC50A, MEIS2, ATP9A, GNPDA2, PSMD4, H2BC5, RASL11A, PARK7, PPM1D, OIP5-AS1, CTSF, LOC400684, GEMIN6, CCDC127, C19orf25, AGTPBP1, HSBP1, ELL3, CASC3, TAF7, C8orf44,
DGAT2, COMMD9, DNAH14, CPLANE1, NDUFA12, CEP43, PIGP, ANGEL2, ACAT1, CACUL1, LINC00115, INTS6-AS1, SLC25A19, TCAF1, RINT1, TCP1, CFL2, MSRB2, GPKOW, GCC2, BMI1, TMA7, CLK4, NDUFB2, WASHC3,
BOLA3, MBNL2, PIGC, PTRHD1, LOC100506098, TFDP2, MPC2, SECISBP2L, ACOT8, PSPC1, PECR, GALNT3, SAP18, SRP14, GFM2, CSTF2T, FBXO22, SLC18B1, CDC27, RBBP6, RAD17, HS2ST1, PFDN4, CASK, ZNF143,
NUDT6, LCOR, NIT2, DYM, TMF1, DUX4, TMEM216, MOB1A, SENP6, COPS9, HSPD1, TLCD5, LAPTM4A, NDUFA7, ISCU, ZNF165, AAMDC, DPYSL2, MRPL13, UBL5, PREPL, CANX, NUCB2, DBNDD2, REV3L,
RNFT1, CDKL5, LSM14B, ERN1, ZNF570, MALSU1, COMMD6, CD2AP, BBS10, GOLM2, C2orf76, TAX1BP1, MYO9A, NOL7, HTATIP2, ZNF71, SWI5, NFIB, TLR1, TM9SF2, KATNA1, KIAA0232, GNS, GSTO2, LOC257396,
EMC4, RPAP3, PAIP1, NEMP1, IK, CDS2, KDM6A, FUBP1, GRAMD1C, TOB1-AS1, COX17, FOXF1, ASXL2, UBE2D1, C12orf60, RNF144B, RTN3, SMC6, SSBP2, FLVCR1, NIPSNAP3B, HSPA4L, FZD4, CARD17P, CBARP,
SSB, ETV6, GON7, CHCHD1, SELENOH, NUDT7, IAH1, DRAM2, CMTM6, MSANTD4, WARS2, LOC100288911, USP9X, RABGAP1L, CRYZ, NUDT2, PCTP, BACE1, LOC100289098, PSAT1, STX8, PCP4, NGLY1, MGC34796, NUPR2,
HACL1, TSG101, DGCR6, PARS2, ABRACL, SCD5, MEGF9, TRIT1, DYRK2, RDH14, MNAT1, ZDHHC4, CBFB, RGPD2, LOC100233156, NPC2, ACOT13, TOMM7, AJUBA, ANXA9, ZNF25, PLSCR4, BCLAF3, UTRN, FNIP1

Study: GSE47962
Link: http://www.ncbi.nlm.nih.gov/geo/query/acc.cgi?acc=GSE47962
